staurosporine-508
Homo sapiens, Enrichr library Old CMAP

Set type: genes differentially expressed after treatment with a drug or compound
Resource: http://www.broadinstitute.org/cmap/

Up-regulated or higher (100):
ACSL5 ADAM5 ADTRP AHSP AMT API5 ASB13 ASCL1 ATXN8OS BNIP1 BTN1A1 CALB2 CAMK2G CAPN5 CAPZB CASP10 CBFA2T3 CCDC87 CEP41 CLCA1 CLDN17 CLEC1B CORT CYP2E1 DGCR2
DLGAP1 DLX4 DMC1 EPOR ETV7 F11R FGF1 FLJ11292 GAMT GPATCH3 GPX2 HDLBP HOXB1 HOXB7 IL16 IL1RN IL21 IL22RA1 JUND KBTBD4 KCNH2 KCNJ14 KIR2DL4 KLF4 KLK8
KMO LOC729580 LST1 MFAP5 MMP14 MPZ MRPL41 MST1 MST1R MTMR8 MVK MYCL NADK NPTXR OLFML1 P2RX1 PALM PAN2 PCDHB6 PCNX1 PRB1 PRKAR1B PRKCQ PSG7 PSG9
RBBP6 RBKS RBM4B RBM5 RHO RIC3 RNASE2 RPL37A RUNX1 S1PR4 SELPLG SH3GL3 SLC10A2 SLC13A3 SLC18A3 SLCO3A1 SMARCA1 SNTG1 SPN TBC1D30 TBX6 TEX13B TEX41 TNKS UBA7

Down-regulated or lower (100):
PPRC1, LGALSL, SMPD2, AGMAT, S100A3, CPOX, TTR, UQCC1, FOXRED2, RAB8B, ITGA9, CIDEB, COQ8A, PRKRIP1, CAMKV, PIGN, TRABD, PALS2, TMPRSS6, SLC29A3, GMEB1, ANXA2P3, EYA3, CDK6, FANCF,
ARSA, DHRS1, CHAC1, POMT2, YAP1, ZNF358, PHKG2, RTP4, KIFAP3, MYBBP1A, JMJD4, DCBLD2, ATAD5, MSX1, CHAF1B, AKAP12, PRKCE, ERCC4, MGMT, WDR4, RNF167, CLDN1, SRGAP2, CYBRD1, VIPR1,
COL9A3, CCN1, PISD, RNF125, STXBP2, ID3, FBXL4, LEMD3, MAP3K3, RRP9, CLTCL1, IRF2BP1, THOC1, ZFP36, TPST2, EFNA1, TLR3, RAB4B, DCP1A, SLC6A13, EPHA4, SLC66A1, MAS1, DUSP6, RNF39,
BSCL2, YJU2B, ABT1, PAFAH1B2, CXCL1, KLHL2, TMEM132A, TGFBRAP1, ACD, B3GAT3, LOC100129503, NAA15, DLK1, TGFB3, CROCCP2, PLD2, ASAP1-IT1, ALPK1, CD302, DHDDS, ATP13A2, CLUHP3, LIF, CEP192, CBX8
